Gene set: GSE127790_4_v_2_zcchc8_mouse
Species: Mus musculus (genes given as human orthologs)
Database: Harmonizome dataset RummaGEO Gene Perturbation Signatures
Description: 4cell control strain bdf1 four cell stage embryos /variation wild type vs ko gv strain bdf1 oocytes /variation zcchc8 (RummaGEO, )
Study: GSE127790
Link: https://rummageo.com/term-search?q=GSE127790
Set type: gene perturbation
Association: gene-gene perturbation associations by differential expression of genes across RNA-seq samples from NCBI GEO
Measurement: gene expression by RNA-seq

Increased expression (1150):
AADAT, ABCB9, ABCC4, ABCF3, ABHD4, ABLIM1, ACD, ACKR3, ACP4, ACP6, ACSM4, ACTG2, ACVR1B, ADAM8, ADAMTS3, ADAMTSL1, ADGRA3, ADGRG1, ADGRG4, ADM2, ADPRH, ADSS2, AFAP1L2, AGAP1, AGPAT3,
AHR, AIRE, AKNAD1, AKR1B1, AKR7A2, ALDH2, ALDH7A1, ALDH9A1, ALDOA, ALKBH5, ALKBH7, AMFR, AMMECR1, AMN1, ANGEL1, ANKRD27, ANKS4B, ANO10, ANXA2, AP3M2, APLF, APLNR, APPL1, ARF3, ARHGAP10,
ARHGAP17, ARHGEF16, ARHGEF28, ARHGEF39, ARID1B, ARL2, ARL8A, ARLN, ARMCX3, ARPC1B, ASGR2, ASPM, ASTL, ATF7IP, ATG5, ATG9B, ATL1, ATP10A, ATP10B, ATP2B3, ATP2C1, ATP4A, ATP5MC2, ATP6V0C, ATP6V0D2,
ATP8A1, ATP8A2, ATXN2L, AUH, B3GAT2, B4GALT4, B4GALT6, BACE2, BAG4, BAIAP3, BBS7, BCAR1, BCAR3, BCL2L1, BCL2L10, BCR, BEND5, BHLHE41, BIN2, BLCAP, BMP15, BMP6, BMPR1B, BNC1, BNIP5,
BPGM, BRF2, BRINP2, BSCL2, BTG4, BUB1B, C11orf65, C11orf91, C19orf67, C19orf85, C1orf146, C20orf204, C2orf66, C2orf92, C4orf50, C5, CA10, CA12, CA8, CA9, CACHD1, CACNA1E, CACNB2, CAGE1, CALB1,
CALCOCO1, CALM1, CAMK2G, CAMKMT, CAMSAP3, CAMTA1, CAPN12, CAPNS1, CAPZB, CARHSP1, CARMIL1, CASK, CASP8, CASQ2, CBY2, CCDC110, CCDC122, CCDC136, CCDC138, CCDC175, CCDC180, CCDC184, CCDC27, CCDC28B, CCDC3,
CCDC62, CCDC68, CCDC69, CCDC82, CCDC92, CCM2L, CCNDBP1, CCNO, CD164L2, CD180, CD36, CD55, CD7, CD96, CDC42BPA, CDC42EP3, CDC50B, CDCA7L, CDK20, CDK5, CDK5R2, CDK5RAP2, CDO1, CDS1, CENPO,
CENPV, CEP290, CEP41, CEP95, CEPT1, CERS1, CERS6, CETN2, CFAP300, CFAP96, CGAS, CGNL1, CHCHD6, CHCHD7, CHD5, CHD9, CHDH, CHEK1, CHLSN, CHMP2B, CHMP3, CHPF, CHST14, CHST4, CHSY1,
CIAPIN1, CIBAR1, CIMAP1D, CIMIP1, CIMIP2A, CIRBP, CISD1, CLASP1, CLDN8, CLEC12A, CLIC4, CLPB, CLTB, CLTRN, CLVS2, CMC4, CMTM2, CNDP1, CNKSR3, CNN3, CNOT4, CNPY2, CNTD1, CNTN2, COBLL1,
COL22A1, COL4A1, COL4A3, COLEC12, COMMD1, COMT, CORO1B, COX10, COX6A2, COXFA4L2, CPEB1, CPNE9, CPSF4L, CPVL, CRABP2, CRB2, CREB3L4, CRYL1, CRYM, CSAD, CSF1, CTCFL, CYB561D2, CYB5A, CYP19A1,
DAAM1, DAD1, DAGLB, DAZL, DBX2, DCAF8, DCAKD, DCBLD2, DCLK2, DCTN3, DCUN1D1, DDIT3, DDT, DDX11, DDX23, DDX25, DEF6, DEGS1, DERL3, DEUP1, DGKI, DGLUCY, DGUOK, DHRS3, DHX57,
DICER1, DIRAS2, DISC1, DKK1, DLGAP4, DMAP1, DMBT1, DNAAF5, DNAJB4, DNM3, DNMT1, DNMT3A, DOC2B, DOCK10, DOCK2, DPF3, DPH6, DPP10, DPY19L3, DPYSL2, DPYSL3, DRAP1, DSC3, DUSP1, DUSP3,
DUSP7, DVL3, E2F5, ECHDC1, ECHDC3, EEF2K, EFHC1, EGF, EGFL6, EGFR, EHBP1, EHD4, EHF, EIF1B, EIF4E1B, EIF4E3, ELMO1, ELMOD2, ELOVL5, ELOVL7, EMC8, ENOX1, ENTREP1, EPB41L2, EPB41L4A,
EPB41L5, EPHA4, EPS8, EPSTI1, ERGIC1, ERICH5, ESR1, ESR2, EXT2, EZHIP, FAHD1, FAM107B, FAM120C, FAM151A, FAM162A, FAM162B, FAM187B, FAM193A, FAM228A, FAM241B, FAM47E, FAM8A1, FARP1, FBP1, FBXL12,
FBXL17, FBXL19, FBXL2, FBXO10, FBXO17, FBXO21, FBXO28, FBXO40, FBXW10, FBXW8, FCHO1, FERRY3, FGD6, FH, FHIP1A, FHL3, FIP1L1, FLII, FLNB, FMN2, FMNL3, FNDC5, FOXK1, FOXP1, FOXRED2,
FRMD5, FRYL, FSCB, FSD1, FURIN, FUT8, G6PD, GAB3, GALM, GALNT17, GALNT6, GALNT7, GANC, GARIN2, GATD3, GBE1, GBX2, GCAT, GCKR, GCNT4, GDAP1L1, GFRA4, GGCT, GIMAP1, GINM1,
GINS2, GIPC2, GJA10, GJA4, GKAP1, GLMN, GLRX, GLRX5, GMDS, GMPR, GNAS, GNAZ, GNB4, GNG12, GNG3, GOLM1, GP5, GPATCH1, GPATCH11, GPR12, GPR137C, GPR149, GPR174, GPR20, GPR35,
GPR68, GPR84, GRAMD1C, GRHL1, GTSF1, GYG1, H1-8, H2AC1, HACD4, HAGH, HAO2, HAUS8, HCFC1R1, HEATR6, HERC3, HERPUD2, HEXIM2, HFE, HHAT, HHEX, HIF1A, HM13, HMCES, HMG20A, HMGA1,
HNF1B, HOMEZ, HP, HSD17B4, HTR5A, HYAL2, ICOSLG, IDO2, IFT43, IFT80, IGF2BP2, IGFALS, IGSF11, IGSF23, IKBKB, IL10RB, IL12RB2, IL17RB, IL1R1, IL1R2, IL20, IL23A, IL4R, IL7, ILDR1,
IMMP1L, INCA1, INPP5F, INSIG1, IPCEF1, IPPK, IQCB1, IQCK, IQSEC1, IRF1, ITM2B, ITPR2, IZUMO1R, JAG2, JMJD8, KAT8, KBTBD7, KBTBD8, KCNH1, KCNH2, KCNH5, KCNK13, KCNK18, KCNMB2, KCTD17,
KERA, KGD4, KHDC3L, KIAA1549, KIAA1614, KIAA1671, KICS2, KIF14, KIF17, KIT, KLHDC3, KLHL13, KLHL14, KLHL32, KLHL36, KLKB1, KREMEN1, KRT72, KRTCAP3, KSR2, LAMA5, LAMB1, LANCL1, LAPTM4B, LCP1,
LEPROT, LGALS3BP, LHFPL1, LHPP, LHX5, LHX8, LIN37, LINC02610, LINGO2, LMAN2L, LMBR1, LMO1, LMO7, LNX2, LOC107985101, LPCAT1, LPL, LPP, LRATD1, LRIG1, LRIT3, LRP10, LRP2BP, LRP4, LRRC28,
LRRC61, LRRC71, LRRC75A, LRRFIP2, LRRN2, LSM1, LSM10, LTC4S, LURAP1L, LYPD3, LYPLAL1, LZTS1, MAB21L2, MACROD2, MADCAM1, MAEA, MALL, MAN1A1, MANSC1, MAP3K6, MAP3K8, MAPRE2, MARCHF6, MARCO, MAS1,
MASP1, MAT2B, MATN1, MBL2, MC1R, MCC, MCEE, MCTP2, MECR, MED28, MED30, MEIS2, MEOX1, MEST, MFAP2, MFF, MFSD2A, MGAT4B, MGMT, MIF4GD, MINDY4, MIOX, MKLN1, MKNK1, MMADHC,
MOK, MOS, MPHOSPH6, MPP2, MRGBP, MRO, MROH2B, MROH7, MRPS35, MRTFA, MSANTD3, MSH4, MSMP, MTA1, MTHFD1L, MTMR14, MTMR7, MTSS1, MTSS2, MTUS2, MUS81, MVP, MXD1, MYCBP2, MYO5B,
MYOC, NAA11, NAA20, NALF1, NAT14, NAV2, NAXE, NBEA, NCAPG, NCEH1, NCKAP1L, NDFIP2, NDRG4, NDUFA8, NDUFAF3, NDUFC2, NDUFS2, NECTIN3, NEDD4L, NEDD9, NEIL3, NFATC2, NFIA, NFKBID, NGLY1,
NINJ2, NKD1, NMU, NOBOX, NOL6, NOPCHAP1, NOS3, NOTO, NOVA1, NPAS2, NPFFR1, NPFFR2, NPM2, NR0B2, NR1D1, NR2C1, NR2E1, NRG1, NRXN3, NSF, NSUN4, NT5DC1, NTPCR, NUCB1, NUDC,
NUDCD3, NUDT5, NUDT7, NUF2, NUP214, OAS3, OBSCN, OCA2, ODF1, OGDHL, OOSP1, OOSP2, OR4K5, ORC5, OSER1, OSR2, OSTF1, OTOP3, OTUB2, PACRG, PACSIN1, PADI1, PADI6, PAK1IP1, PAK2,
PALLD, PANX2, PAOX, PAQR4, PAQR6, PARL, PARP12, PATJ, PCIF1, PCYOX1, PDCD1, PDE1C, PDE6A, PDE6D, PDHA2, PDHX, PDK3, PDLIM2, PDLIM7, PDZD2, PDZD7, PDZRN3, PDZRN4, PECAM1, PECR,
PER3, PEX11B, PEX13, PEX26, PEX7, PFDN4, PGLYRP2, PGPEP1, PHC1, PHF6, PHF8, PHKG1, PIAS1, PID1, PIGC, PIK3CD, PIK3R4, PITPNM2, PJA1, PKD2L2, PKN1, PLA2G12B, PLA2G4C, PLAC8, PLAT,
PLAU, PLCB1, PLCE1, PLCXD2, PLEKHA2, PLEKHH3, PLEKHO1, PLPP7, PLS1, PLXNA2, PLXNA4, PLXNB2, PNMT, POFUT4, PON3, POPDC2, POU2F1, POU2F2, PPM1H, PPME1, PPP1R9B, PPP2R5A, PPT1, PRDM16, PRDX2,
PRELP, PREP, PREX2, PRICKLE2, PRICKLE3, PRKD2, PROC, PRODH, PROM1, PRR18, PRR5L, PRSS12, PRUNE2, PSEN1, PSENEN, PSMD9, PSMF1, PSRC1, PSTPIP2, PTCD1, PTGFRN, PTPN18, PTPRS, PTPRU, PYCR3,
PYURF, RAB21, RAB32, RAB38, RAB39B, RAB3A, RAB3B, RAB3GAP2, RAB4A, RAB4B, RABGAP1, RAD51AP2, RAD51C, RALBP1, RAPGEFL1, RASA4, RASAL1, RASGEF1B, RBBP7, RBFOX2, RBM18, RBM38, RDH11, RDH14, RDX,
REEP2, REEP5, RFESD, RFX4, RFX5, RGS17, RGS2, RHBDF1, RHO, RHPN2, RIMS1, RIOK1, RNASE6, RNASET2, RNF207, RNF227, RNF32, RNF38, RNF5, ROPN1L, RORA, RORB, RPA1, RPH3AL, RPL3,
RPP25L, RRAGA, RSPO2, RTKN2, RTTN, RUBCN, RUBCNL, RUFY1, RUSF1, S1PR3, SACK1F, SACK1G, SAMTOR, SART3, SATL1, SCG3, SCN8A, SCUBE3, SDR42E2, SDS, SEC11C, SEC22A, SEC31A, SEMA3B, SEMA4D,
SEMA6A, SENP8, SERINC4, SERPINB12, SERPINE2, SETD4, SFR1, SFXN5, SGCD, SGMS1, SH3BGRL3, SH3GLB2, SHC4, SHISA9, SHMT2, SHTN1, SIDT1, SIL1, SIPA1, SIRPA, SKAP1, SKI, SLBP, SLC10A4, SLC12A1,
SLC12A5, SLC12A8, SLC13A1, SLC17A2, SLC22A14, SLC25A31, SLC25A35, SLC25A48, SLC2A1, SLC30A3, SLC31A2, SLC34A1, SLC35B3, SLC39A2, SLC39A6, SLC41A2, SLC45A3, SLC4A8, SLC6A1, SLC6A20, SLC6A9, SLC7A11, SLC7A2, SLC7A8, SLC9A3,
SLCO2B1, SLCO3A1, SMAD3, SMARCA2, SMCO2, SMCO4, SMIM14, SMIM20, SMIM8, SMOC2, SMOX, SNX15, SNX17, SORBS2, SORT1, SPAG6, SPATA17, SPATS2, SPC24, SPCS2, SPICP3, SPIRE1, SPOCK1, SPTSSB, SRD5A3,
SSB, SSH1, ST3GAL5, ST6GALNAC3, STARD3NL, STARD5, STAT3, STAT6, STAU1, STEAP2, STEAP4, STK32B, STK36, STOM, STOX2, STXBP6, STYK1, SUMF2, SURF1, SVBP, SVOPL, SYCE2, SYDE1, SYNGR4, SYNPO,
SYPL1, SYT16, SYT5, TAC1, TACC1, TACC3, TAF9B, TAFA2, TAMALIN, TBC1D15, TBC1D30, TBC1D7, TBC1D8, TBPL2, TBX4, TCEA3, TCF7, TCL1A, TCTN2, TDRD12, TDRKH, TDRP, TEKTL1, TENT5B, TENT5C,
TERB1, TEX26, TEX264, TFAP2E, TFB1M, TGFA, TGFB2, THSD4, THSD7A, TIMM9, TLCD2, TLE6, TLR5, TM2D1, TM2D3, TM7SF2, TM7SF3, TM9SF2, TMBIM6, TMCC2, TMCO5A, TMCO6, TMEM108, TMEM131, TMEM154,
TMEM169, TMEM178B, TMEM184B, TMEM198, TMEM230, TMEM232, TMEM243, TMEM245, TMEM255A, TMEM255B, TMEM260, TMEM42, TMEM52B, TMEM60, TMEM74, TMEM9, TNFAIP8, TNNI3, TOB2, TOM1L2, TOP3B, TP73, TPGS2, TPI1, TPRA1,
TPRG1, TPSG1, TRAM1, TRANK1, TRAPPC2, TRAPPC9, TRIL, TRIM2, TRIM31, TRIM60, TRIM75, TRMT10B, TROAP, TRPC5, TRPC7, TSC22D1, TSGA10IP, TSHZ1, TSPAN13, TSPAN14, TSPYL1, TSPYL4, TSPYL5, TTC39A, TTYH3,
TUBA1C, TUBAL3, TUBB2A, TUBB3, TUBB6, TUG1, TUSC3, TWF2, TXNDC2, TXNDC5, TXNIP, TYW2, U2AF1L4, UBE2D3, UBE2G1, UBE2R2, UBE2T, UBE2W, UCHL1, UHRF1, ULK4, UMODL1, UNC5A, UQCC6, USF2,
USP11, USP19, USP2, USP3, USP30, USP43, USP46, UVRAG, VARS2, VEZF1, VMA22, VPS29, VPS35L, VSTM4, VTA1, VTI1A, VWC2, WDR25, WDR76, WEE2, WFDC3, WFS1, WHAMM, XDH, YBX2,
YWHAE, ZAR1, ZBED3, ZBTB8B, ZC2HC1A, ZC3H6, ZCCHC10, ZDHHC24, ZDHHC8, ZFP57, ZFP90, ZFYVE21, ZNF169, ZNF18, ZNF212, ZNF277, ZNF592, ZNF618, ZNF687, ZNF697, ZNF750, ZNF865, ZP1, ZP3, ZXDC

Decreased expression (792):
ABCE1, ACAD8, ACADM, ACER2, ACSL4, ADCY2, ADGRF3, AEBP2, AGGF1, AGO2, AGPAT5, AJUBA, AK6, AKAP8, ALLC, ANAPC10, ANKRD10, ANKRD13C, ANO9, ANP32E, AP1AR, AP2A2, AP4B1, AP4S1, APOM,
APRT, AQP11, AQP9, ARHGAP5, ATCAY, ATF1, ATG14, ATG3, ATG4D, ATM, ATN1, ATOSB, ATP1B3, ATP5PB, ATP6AP2, ATP6V1C2, ATXN3, ATXN7, AVL9, AZIN1, BAG1, BAZ1A, BCL2L14, BCL7A, BCLAF1,
BDP1, BECN2, BEND3, BFSP1, BHMT, BICRAL, BLTP3B, BMI1, BNIP3, BRD3, BRI3BP, BRIP1, BTBD18, BZW1, C12orf43, C14orf119, C14orf39, C1D, C1QBP, C21orf91, C2CD2L, C3orf38, C6orf132, C9orf40, CAAP1,
CAB39, CAD, CALCOCO2, CALHM6, CAPRIN1, CARS2, CASKIN1, CASP3, CBL, CBX3, CCDC137, CCDC25, CCDC92B, CCNA2, CCNB1IP1, CCNE1, CCNT1, CCPG1, CCT6A, CCT8L2, CD320, CD63, CDAN1, CDC14B, CDC16,
CDC5L, CDK18, CDK2AP1, CEBPA, CECR2, CEP63, CFDP1, CGGBP1, CHD1, CHEK2, CHKA, CHRNA10, CISH, CITED1, CKMT1B, CKS2, CLPX, CLSTN3, COMMD7, CPEB2, CPSF6, CRK, CRLS1, CRYGS, CSDE1,
CSE1L, CSNK1G1, CST7, CTH, CTSA, CTSC, CUL5, CWC15, CXADR, CYP2S1, DARS2, DBF4, DBT, DCDC2C, DCK, DCUN1D3, DDIAS, DDX20, DDX21, DDX5, DDX52, DDX54, DEF8, DEFB136, DEK,
DENND10, DGKA, DGKE, DHPS, DHX15, DHX33, DIS3, DMGDH, DNAJB9, DNAJC15, DNAJC21, DNTTIP2, DPP4, DPPA4, DR1, DRAM1, DRG1, DTL, DUSP26, DYSF, EAF1, EBNA1BP2, ECHDC2, EDA, EEF1E1,
EHD2, EI24, EIF2B5, EIF2S1, EIF2S2, EIF2S3, EIF3A, EIF3H, EIF3J, EIF3M, EIF4E, EIF4G2, EIF5, ELL2, ELOA, ELOVL6, EMC2, EMC3, EMC4, ENPP3, ENTPD3, EPC2, EPCAM, EPRS1, ERH,
ESF1, ESRP2, ESRRA, ETF1, ETNK1, EXOC3L2, EXOC8, FAM120A, FAM76A, FAM91A1, FANCM, FBL, FBXO15, FBXO33, FBXW2, FEM1C, FEZ1, FGF3, FGF4, FGFR3, FICD, FLT3LG, FLVCR2, FOLR1, FOXA1,
FOXE1, FRRS1, FRS2, FUT9, FYRD1, FZD4, FZD9, G3BP1, GABARAPL2, GABPA, GABPB2, GABRD, GAN, GCSH, GEMIN2, GEMIN5, GFPT1, GGT6, GLA, GLOD5, GLS2, GM2A, GMNN, GNL3, GNL3L,
GNPDA1, GOLT1A, GPAT3, GPCPD1, GPD1L, GPD2, GPKOW, GPN3, GPR161, GPX1, GRK2, GRSF1, GSK3B, GSPT1, GSR, GTF2H1, GTF3C5, GTPBP10, GTPBP4, GUCA1A, GUK1, HAPLN4, HAPSTR1, HARS2, HAUS2,
HAUS6, HAVCR2, HCCS, HCRT, HDAC1, HDGF, HEATR3, HERC4, HEXB, HEXIM1, HIBCH, HIPK1, HIPK3, HIRA, HMBOX1, HMGB3, HNRNPAB, HNRNPH2, HNRNPLL, HPRT1, HSD17B14, HSD17B6, HSP90AB1, HSPBP1, IER3IP1,
IGF2R, IL40, IMPDH2, INKA1, INO80C, INTS13, IPO11, IPO5, IPO7, IRGQ, ISG20L2, ITCH, ITGB7, ITPA, JMY, KATNA1, KBTBD2, KCNK5, KDM3A, KDM4C, KDM5A, KDM5B, KHDRBS1, KIF5B, KLF5,
KLRG2, KMT5B, KNOP1, KPNA1, KPNA4, KRIT1, L2HGDH, LAMP2, LARP1, LARP1B, LARP4, LARS2, LCLAT1, LEMD3, LIAS, LIF, LITAF, LRRC58, LSM12, LSM8, LST1, LTB, LYSMD1, MAD2L1BP, MAGOHB,
MAIP1, MAK16, MAN1A2, MAP1LC3A, MAP1LC3B, MAP3K7, MAP7D2, MARS2, MAST1, MAT2A, MCL1, MDN1, MDP1, METAP1, METAP2, METTL13, METTL21A, METTL2A, MFAP5, MGAT2, MIB1, MIER3, MIGA1, MIOS, MKRN1,
MMGT1, MOB1A, MOB1B, MORF4L1, MPC1, MPC2, MPL, MPPE1, MREG, MRPL19, MRPL20, MRPL49, MRPS24, MSANTD2, MTA2, MTNR1B, MTRES1, MYORG, MYRFL, MYSM1, NAA15, NAALAD2, NABP1, NAF1, NAGS,
NANOS3, NCBP1, NEMP1, NF2, NFATC3, NFE2, NFYB, NHERF4, NHSL3, NIFK, NIP7, NIPA2, NIPAL1, NKTR, NOA1, NOB1, NOC2L, NOL11, NOP56, NOP9, NOTCH3, NPAT, NPC1L1, NPM1, NR1H3,
NR2C2, NR5A2, NSA2, NSMCE4A, NSUN2, NUCB2, NUCKS1, NUDCD2, NUDT14, NUDT4, NUFIP2, NXF1, NXT2, ODC1, OLA1, OSBPL6, OSGIN2, OTUD6B, OVOL2, OXSR1, P4HA2, PA2G4, PABPN1, PAFAH1B2, PANK3,
PAPOLA, PARG, PARP9, PBDC1, PCGF5, PDCD11, PDHA1, PDIA3, PDXK, PEMT, PFKFB3, PHETA1, PHRF1, PI4K2B, PIK3CB, PLAC9, PLBD1, PLCD3, PLEK2, PLEKHF2, PLPBP, PMM1, PNO1, PNPLA8, POLQ,
POLR1E, POLR1F, POLR2H, POLR2M, POLR3G, POU4F2, POU6F1, PPAT, PPCS, PPHLN1, PPM1A, PPM1G, PPP1R12C, PPP1R2, PPP1R8, PPP2CB, PPP4R2, PPP4R3A, PPP6C, PPRC1, PRKCZ, PRMT6, PRP4K, PRPF4, PRPS1,
PRR11, PSAP, PSAT1, PSMA6, PSMD11, PSMD14, PSMD7, PTDSS2, PTEN, PTGES3, PTPN9, PTRH1, PURB, PWP1, R3HDM1, RAB19, RAB20, RAB2B, RAB39A, RAB5A, RABGGTB, RACGAP1, RAD21, RANBP10, RARG,
RB1CC1, RBBP6, RBM6, RBSN, RC3H2, RCC1, REEP1, RETREG3, RFLNB, RHOA, RIOK3, RIOX1, RLF, RLIM, RMP64, RNF11, RNF115, RNF125, RNF149, RNF20, RNF44, RNF7, RNMT, RPL10L, RPL22,
RPL24, RPL27, RPL36AL, RPL4, RPL41, RPL7, RPRD1A, RPRD1B, RRN3, RRP15, RSL24D1, RTEL1, RTN2, RTN4, RUSC1, RWDD1, RWDD4, S100PBP, S1PR5, SAE1, SAV1, SBNO1, SDAD1, SDE2, SEC24A,
SEH1L, SELENOS, SELENOT, SENP3, SERINC3, SERTAD1, SESN2, SET, SF3B6, SGPP1, SIGIRR, SIKE1, SIRAL2, SLC12A2, SLC16A6, SLC19A3, SLC1A1, SLC25A44, SLC26A1, SLC26A11, SLC34A2, SLC35A3, SLC35E2B, SLC35F2, SLC35G1,
SLC39A4, SLC49A4, SLC4A11, SLC5A11, SLC5A6, SLC61A1, SLC6A8, SLC71A1, SLC8B1, SLMAP, SLTM, SMARCAD1, SMARCC1, SMIM13, SMS, SMYD5, SNAP23, SNRPA1, SNU13, SNX10, SNX5, SOCS3, SOCS4, SORD, SOS1,
SOWAHA, SOX21, SPAG5, SPIC, SPTBN2, SPZ1, SQLE, SRPRA, SRSF11, SRSF3, SRSF6, SRSF9, STAC2, STAG2, STAM2, STEEP1, STK16, STMN3, STRAP, STRN3, SUGT1, SUMO1, SUMO2, SUN1, SUPT4H1,
SYAP1, SYNCRIP, TAF13, TAF1D, TAF2, TAF4B, TATDN2, TBC1D12, TBC1D9, TBX21, TBX3, TBXA2R, TCF23, TCOF1, TENT4B, TET1, TFB2M, TFEB, TFRC, TGS1, THOC1, THOC3, TIGAR, TIMM22, TIMM8A,
TIPE2, TIPIN, TLCD4, TMA16, TMCO2, TMED2, TMED5, TMED6, TMEM145, TMEM192, TMEM229B, TMEM41B, TMEM50B, TMEM72, TMPPE, TNFRSF19, TNFSF13B, TNKS2, TNPO2, TNPO3, TOMM20, TOMM5, TOMM70, TOR1AIP2, TOR1B,
TOR2A, TPM3, TPR, TRA2A, TRIM33, TRIP13, TRMT6, TRUB2, TSC22D2, TSR1, TSR2, TTC1, TTC14, TTF1, UAP1, UBA5, UBALD2, UBE2E3, UBE2L3, UBE2V2, UBTFL1, UBXN1, UFD1, UGCG, ULK1,
URB2, USP1, USP12, USP16, USP33, USP53, UTP14A, UTP3, VHL, VKORC1L1, VMP1, WAC, WDR12, WDR4, WDR43, WDR44, WDR45B, WDR75, WIPI2, WNK3, WSB1, WWTR1, XIAP, XPO1, XPOT,
XPR1, XYLB, YARS1, YARS2, YBX1, YME1L1, YTHDF2, YY1, ZBED4, ZBTB10, ZBTB11, ZBTB17, ZBTB41, ZBTB8A, ZC3H12C, ZC3H7A, ZDHHC20, ZFAND2A, ZFAND5, ZGPAT, ZMIZ1, ZMPSTE24, ZNF106, ZNF180, ZNF251,
ZNF292, ZNF335, ZNF367, ZNF410, ZNF445, ZNF622, ZNF644, ZNF706, ZNF710, ZNF775, ZNF800, ZNG1A, ZNHIT3, ZNHIT6, ZPR1, ZRANB2, ZZZ3
